Gene list: Screen Isoginkgetin Blocks Elongation GSE86857 20
Species: Homo sapiens
Database: Enrichr library RNAseq Automatic GEO Signatures Human
Study: GSE86857
Set type: genes differentially expressed between conditions of a GEO RNA-seq study

Up-regulated or higher (250):
RPL29, RPS15A, PXDN, COL4A1, ARF4, COL4A2, FLNA, ACTN1, ARL6IP1, B2M, FSCN1, DNAJA1, TXNDC5, RPS10, RHOA, PRDX1, MSN, YWHAE, CALD1, NUCKS1, RPS23, PTMA, RPL35, ACSL4, PFN1,
RPS14, SEPTIN7, CLIC4, RPLP0, ARPC2, PGK1, HSPD1, C1QBP, MTPN, HSPB1, EZR, RPS25, PLP2, TUBB6, TAGLN2, RPL41P2, EIF4H, GNG12, MYL12B, RPL36, TOMM5, CLTA, RPL37, YBX1, SEMA3C,
RPL15, KDELR2, PEBP1, SEPTIN11, ACTN4, DSTN, BTBD9, TPM4, GAPDH, PLS3, CYCS, ENO1, RPL27, YWHAZ, ATP5F1B, RPL34, ANXA1, SERBP1, BSG, RPL9P8, STOM, MYO10, LGALS1, RPS21, MCAM,
THBS1, TLN1, S100A6, RPS6, RPL19, FAT1, FTL, GALNT1, RPL24, RPS4X, LRRC59, CAVIN1, RPS9, CTNNB1, TUBB, RPL30, RIMBP3C, RPS24, HIF1A, FERMT2, ST13, CAPN2, TMA7, IL6ST, SF3B1,
SERF2, CALM2, OAZ1, MIF, CAPZA1, RPS12, NQO1, CTNNA1, LMNA, CNBP, CMPK1, TCP1, FBN1, NPM1, RPL37A, PPIB, TAGLN, MTRNR2L12, FOLR1, RPL6, TKT, LDHA, RPS27, CHCHD2, XRCC6,
CSRP1, PSMB3, CLIC1, GHITM, PPP1R14B, MORF4L2, PHB1, S100A11, RPS15, VDAC1, ATP5F1E, GDI2, OXCT1, ALCAM, TUBA4A, CAP1, PERP, RPL7, RPS7, ATP5MC2, TGFBI, RPS26, XRCC5, CDC42, HLA-C,
STMN1, UQCRQ, UQCRH, SLC25A5, BTF3, COXFA4, RPL8, H2AZ1, BASP1, TMBIM6, PSMA7, PPIA, LDHB, TXN, WNT5A, EIF3I, CNN2, ITGB1, HLA-B, EEF1A1, ACTG1, ARF1, CYC1, CALR, MET,
COL5A1, CD24, CDKN2A, NME2, RPL11, S100A16, CD59, MTRNR2L11, NPR3, CCT5, LAMP1, FSTL1, SRP9, PDLIM5, EIF5A, PRELID1, HDLBP, FTH1, ANXA2, PPP1CB, TMSB4X, PGAM1, PRKAR1A, SERPINE1, CFL1,
EEF1G, MAP1B, PLLP, TPM1, TUBA1B, RPL31, RPS29, KRT17, YWHAQ, RAN, ACTR3, GNAS, PTP4A2, TPM3, RPL39, ENAH, WDR1, VIM, ITGAV, TPI1, FKBP4, ACTB, FAU, ATP5PB, CAV1,
TPM2, P4HB, SUB1, ANXA5, RPS27A, MYH9, RPL26, HMGB1, STOML2, CD63, RPS19, RPS17, UBB, TMSB10, MYL6, UBA52, SINHCAFP3, H3-3A, RAI14, CSDE1, PSAP, CANX, COTL1, RPS5, ARPC4

Down-regulated or lower (250):
SACK1A, GRAMD4P3, RPL10, CDC5L, C19orf48P, RPL27A, ZNF75A, DKC1, CTC1, TMC5, CDT1, RPL5, RASEF, ATXN3, KAT7, EZH2, RPL13, ZC3H12A, MORN1, SYT14, MICA, SLC25A25, GNL3, PLEKHA6, MTF2,
GJC1, ZNF432, POLH, ABCC2, DDX39B, MST1R, WDPCP, EIF4A1, RAD51D, PHLPP2, RPL3, SNHG33, WDR73, ZDHHC23, H2BC15, PCNX3, BRF1, MID1IP1, RHOF, DNASE1, HSPA8, FSD2, TENT4A, ANK3, TTC14,
ZNF740, SUV39H1, HERC2P3, C15orf40, MT-ND6, ZMYM2, RPSA, NRDE2, TRAF4, ESRP2, SMG1P1, GABRE, RSRC2, CLK2, RBM5, AUP1, ADGRE2, TFAP2A, KMT2D, NBPF9, ZNF335, RPL23A, VMP1, SETD6, CCNL1,
DKK1, POM121C, CCDC169, EIF4A2, ZBTB25, ZNF397, STK11, NKTR, USP8, PRPF38B, SDHAP1, TMEM107, RPS2, SNHG32, RANBP1, CLK1, AFG3L1P, TGIF1, LTO1, TYSND1, PPP1R10, KDM2B, GUCY2EP, BEST1, EML2,
SLC29A2, TMEM214, MED17, EED, MCMDC2, ADCY9, SSBP2, NBPF10, RIMKLB, FASTKD4, SGK1, ARID5B, PDCD11, NPC1, RP1-76C18.1, SULT1A1, RP11-488L18.4, WDR6, LRRC37A, RBMX, ZNF638, USP4, RPL23, MOV10, KLLN,
ZCCHC8, PCNT, LRIG2, WFIKKN1, RPL21, WASH6P, SIAE, COX7C, CSKMT, RP11-47I22.4, ZBED5, MT-ND5, CLK3, KDM6A, POLR3A, HTN1, DNAJB12, ZNF354B, PCF11, HINT3, SLC27A3, ODF2L, RACK1, SPPL2B, NOP53,
GAREM2, KLHL21, ZNF333, FAM53C, NSRP1, ACTL10, TRMT5, CARD9, DGCR8, RPS3A, ZNG1E, GPRC5A, TSPAN8, DBP, SLC12A3, WASH5P, RPL22L1, RMND5B, ACVR2B, ZNF557, EIF1AXP1, H2AC8, SETD1A, RGS16, NAV3,
RP11-864I4.1, SPATA17, TMEM42, SHISA9, LRRK1, MT-ND2, PPRC1, SCYL3, MTND1P23, CFAP54, CHERP, H4C5, ZFP36L2, RPS11, SUZ12P1, ADNP, PHB2, ASS1, ARID3A, RPL18A, TSPAN7, HNRNPH3, ZNG1C, RPL7A, SMG1P4,
NOP56, WDR74, ANGEL1, ZNF431, FANCA, RPL17, ZNF133, ARRDC1, ZNFX1, TICRR, RPS8, ENKD1, RPL32, PRMT2IP, PPP1R15B, SRSF5, NSMF, TTI2, TAF1D, MAP1LC3B, ZNF507, POLR2J3, TBX3, WEE1, NCALD,
RFC4, EP400, PUM2, JAM3, RPS20, MST1, SPIRE2, SIK1, RABGGTB, TLE3, PRDM15, SHF, AKAP13, VPS18, CSAD, ZNF672, PTCH2, PHAF1, RPL4, RPL13A, MZF1, CHD7, LRRC37A4P, RPS13, TPT1
